# Sunitinib_MIA PaCa-2

Organism: Homo sapiens
Source: Harmonizome dataset Tahoe Therapeutics Tahoe 100M Perturbation Atlas
Set type: drug perturbation
Association: gene-drug perturbation associations by differential expression of gene following drug perturbation
Measurement: gene expression by RNA-seq

Sunitinib perturbation in MIA PaCa-2 cell line (Tahoe Therapeutics)

Increased expression (100):
ERRFI1, HSPA5, TXNRD1, TM4SF1, PSD3, AHNAK, DLG1, TMSB4X, ARHGAP5, IMMP2L, USP34, ASAP1, MACF1, ZMYND8, ASAP2, SMURF2, PYGL, SCD, RERE, RAI1, NPM1, RASSF8, NAV2, AGAP1, BCAR3,
EREG, BZW1, TP63, EHBP1, HNRNPK, CMIP, MIB1, GBE1, KDM3A, ZNF217, TPT1, LOXL2, UPP1, IGF2BP3, RGS4, YEATS2, CCDC47, RPS24, NPAS2, SLC25A36, ADARB1, CAVIN1, APP, KLF6, ZEB1,
HOOK2, CDK13, RSL1D1, DENND1A, HNRNPU, APOLD1, HNRNPH1, UAP1, DPYSL2, ALDH1A3, EMP1, ANTXR2, SDCCAG8, FNIP1, ZKSCAN1, TRIO, EEF1A1, YWHAE, POM121, KDM4C, DYNC1H1, CLIP1, PDE10A, PHLDB2, CANX,
HSD17B12, ERCC6L2, TMEM41B, RABGEF1, NF1, CLTC, THSD4, NFE2L2, SEMA3A, SIPA1L3, PRKDC, EXOC4, SRGN, BIRC2, AK4, KCNMA1, MYOF, TNS3, EIF4G3, RPS27A, PRG2, IGF2R, CAPN2, CDC42BPA, DDX5

Decreased expression (100):
HSP90B1, GAPDH, PTMA, POTEF, MT2A, HSP90AA1, FTL, TMSB10, KTN1, P4HB, VIM, ERO1A, TXNIP, RPS6, ENO2, HMGA1, SPAG9, EEF2, TNFRSF6B, TOP1, CCNL1, RPS19, KMT2E, RPS12, CALR,
YBX1, PABPC1, PCBP2, RPL23, APLP2, HSP90AB1, RPL36, PKM, GOLGA4, MAP1LC3B, BRD2, PDIA6, IFITM1, SET, TSC22D2, HLA-A, FXR1, NFKBIA, WASF2, PDIA3, WSB1, CNOT1, RPS8, EGR1, WAC,
PFN1, P4HA1, DST, RPL5, SRSF11, EEF1G, NUP58, ZNF292, SP100, NDRG1, SERPINA3, PIK3C2A, PIAS2, HERPUD1, LOC102724023, MYADM, LUC7L3, ARIH1, FOSB, RPL37A, UBE2B, SRPK2, MT1E, ANKRD12, FOSL1,
PHIP, HSPD1, ZFP36L1, EIF5B, BRWD1, SEPTIN7, GPRC5A, CITED2, DYRK1A, RBPJ, RPL19, RPL28, ZNF207, SLK, TPI1, PER1, B2M, LOC112694756, NUCKS1, TRA2A, RNF145, ADAM9, SREK1, LDHA, RPL26
